metaraminol-7368
Homo sapiens, Harmonizome dataset CMAP Signatures of Differentially Expressed Genes for Small Molecules

Set type: small molecule perturbation
Association: gene-small molecule associations by differential expression of gene following small molecule perturbation
Measurement: gene expression by microarray

Increased expression (99):
MFAP3, TFEB, CPNE7, RAB31, GPRC5A, PAFAH2, PDE11A, POU5F1B, GPR6, GPER1, MADD, ARNT2, ISG20, ARL14, CYP3A5, SLC30A5, PER2, PLXND1, LMNA, MLX, PER1, ZNF224, LIM2, TNPO2, IL11,
FRS2, MFAP2, CEP162, PLPP3, GGA2, CIDEC, PRKACG, EPAS1, TESK2, CD55, G3BP1, MAP7, TMEFF1, APBB1, MRC2, MR1, HIVEP3, PASK, GNPTAB, IFNA14, ELL, IGL, LYPD3, IL6, SPTAN1,
SARM1, TAOK1, PDLIM4, CDHR2, TANC2, PDZD7, STAT2, CD40, CASP1, SPRR1A, LMF2, ZER1, CRTC1, LINC00472, WSB1, STC1, AEN, GUK1, SCD5, ZC3H12A, PTGES, PDGFRB, KRT24, DMBT1, TF,
DTX3, CSGALNACT1, ANXA10, CTH, NDP, PATJ, DUSP1, TAGLN3, PML, DIMT1, PTHLH, LIMK2, PDE8B, KIAA0485, FBXW7, CEACAM7, HOXC4, TMEM242, WHRN, SHISAL1, CNNM2, CLTA, EFNA3, TRIM29

Decreased expression (98):
- ZNF84 (zinc finger protein 84)
- HYMAI (hydatidiform mole associated and imprinted)
- VPS54 (VPS54 subunit of GARP complex)
- RUNX1-IT1 (RUNX1 intronic transcript 1)
- RAB33B (RAB33B, member RAS oncogene family)
- KIAA0513 (KIAA0513)
- RANBP17 (RAN binding protein 17)
- NR3C2 (nuclear receptor subfamily 3 group C member 2)
- RAB4B (RAB4B, member RAS oncogene family)
- KIF16B (kinesin family member 16B)
- CWF19L1 (CWF19 like cell cycle control factor 1)
- C1orf159 (chromosome 1 open reading frame 159)
- KCNN4 (potassium calcium-activated channel subfamily N member 4)
- SLC75A1 (solute carrier family 75 member 1)
- CLDN4 (claudin 4)
- TMEM132A (transmembrane protein 132A)
- USP5 (ubiquitin specific peptidase 5)
- CRISPLD2 (cysteine rich secretory protein LCCL domain containing 2)
- ZNF189 (zinc finger protein 189)
- MEIS1 (Meis homeobox 1)
- MOCS3 (molybdenum cofactor synthesis 3)
- TIMM50 (translocase of inner mitochondrial membrane 50)
- CTPS2 (CTP synthase 2)
- ABHD8 (abhydrolase domain containing 8)
- ARHGEF28 (Rho guanine nucleotide exchange factor 28)
- ETAA1 (ETAA1 activator of ATR kinase)
- MYO1D (myosin ID)
- CCS (copper chaperone for superoxide dismutase)
- CLDN14 (claudin 14)
- FCHO1 (FCH and mu domain containing endocytic adaptor 1)
- KRT15 (keratin 15)
- SORBS3 (sorbin and SH3 domain containing 3)
- TLR2 (toll like receptor 2)
- RIPK1 (receptor interacting serine/threonine kinase 1)
- GRWD1 (glutamate rich WD repeat containing 1)
- BAG4 (BAG cochaperone 4)
- NFIX (nuclear factor I X)
- ZMAT5 (zinc finger matrin-type 5)
- MMP1 (matrix metallopeptidase 1)
- CPA4 (carboxypeptidase A4)
- TMC7 (transmembrane channel like 7)
- MOAP1 (modulator of apoptosis 1)
- ALS2CL (ALS2 C-terminal like)
- PPT2 (palmitoyl-protein thioesterase 2)
- HOMER2 (homer scaffold protein 2)
- CDH3 (cadherin 3)
- SSNA1 (SS nuclear autoantigen 1)
- CEMIP2 (cell migration inducing hyaluronidase 2)
- MAGEF1 (MAGE family member F1)
- PLEKHM2 (pleckstrin homology and RUN domain containing M2)
- F3 (coagulation factor III, tissue factor)
- LINS1 (lines homolog 1)
- IL15RA (interleukin 15 receptor subunit alpha)
- TPK1 (thiamin pyrophosphokinase 1)
- MT1M (metallothionein 1M)
- C3orf52 (chromosome 3 open reading frame 52)
- TNFRSF11A (TNF receptor superfamily member 11a)
- GYS1 (glycogen synthase 1)
- LIG4 (DNA ligase 4)
- AKR1B1 (aldo-keto reductase family 1 member B)
- AMIGO2 (adhesion molecule with Ig like domain 2)
- SNTA1 (syntrophin alpha 1)
- PAK3 (p21 (RAC1) activated kinase 3)
- ANKRD36 (ankyrin repeat domain 36)
- NAGPA (N-acetylglucosamine-1-phosphodiester alpha-N-acetylglucosaminidase)
- ZNF211 (zinc finger protein 211)
- FOXJ2 (forkhead box J2)
- PUS7L (pseudouridine synthase 7 like)
- NBEAL2 (neurobeachin like 2)
- TRABD (TraB domain containing)
- FABP4 (fatty acid binding protein 4)
- ZDHHC24 (zDHHC palmitoyltransferase 24)
- SIRT2 (sirtuin 2)
- C1orf115 (chromosome 1 open reading frame 115)
- PAQR4 (progestin and adipoQ receptor family member 4)
- GMIP (GEM interacting protein)
- LPAR6 (lysophosphatidic acid receptor 6)
- NFKBIE (NFKB inhibitor epsilon)
- FYCO1 (FYVE and coiled-coil domain autophagy adaptor 1)
- EAF2 (ELL associated factor 2)
- ADRB2 (adrenoceptor beta 2)
- ZNF668 (zinc finger protein 668)
- DUSP5 (dual specificity phosphatase 5)
- HOXC8 (homeobox C8)
- CYB5R4 (cytochrome b5 reductase 4)
- P3H1 (prolyl 3-hydroxylase 1)
- GRAMD2B (GRAM domain containing 2B)
- FOXC1 (forkhead box C1)
- CDK9 (cyclin dependent kinase 9)
- IMPACT (impact RWD domain protein)
- RCBTB2 (RCC1 and BTB domain containing protein 2)
- GPALPP1 (GPALPP motifs containing 1)
- RGS17 (regulator of G protein signaling 17)
- BIRC3 (baculoviral IAP repeat containing 3)
- ZNF551 (zinc finger protein 551)
- CBX4 (chromobox 4)
- WNT7A (Wnt family member 7A)
- ZSCAN31 (zinc finger and SCAN domain containing 31)
